# MCF7 BMS-265246 10UM 24H

Organism: Homo sapiens
Source: Enrichr library Sciplex Drug Perturbation Signatures 2025
Set type: genes differentially expressed after treatment with a drug or compound
Resource: https://jaspar.elixir.no/

Up-regulated or higher (498):
ABCA3 ABCC1 ABHD2 ABI1 ABLIM1 ACACA ACSS2 ACTN1 ACTN4 ADAM15 AEBP2 AFDN AGR2 ALCAM ANAPC16 ANKRD17 AOPEP APBB2 APOLD1 ARAP2 ARFGEF2 ARFGEF3 ARHGAP26 ARID4A ARL15
ARL6IP1 ARRB1 ASAP1 ATF7IP ATP2A3 ATP2B4 ATP8A2 ATP8B1 ATP8B2 ATXN1 AVL9 BAZ1B BAZ2A BCAP31 BCAS1 BIRC6 BMP7 BMPR2 BOD1L1 BRD3 BRWD1 BSG C2CD3 CAB39 CACNG4
CALU CANT1 CAPZB CCAR1 CCDC186 CCSER1 CD151 CD44 CD81 CDK7 CDK8 CEACAM5 CEACAM6 CELSR2 CENPF CEP192 CERCAM CHEK2 CHPF CHST15 CHURC1 CKAP5 CLDN3 CLDN4 CLTA
CLU CMBL CNKSR3 CNNM1 CNST COA1 COL12A1 COX4I1 CPSF1 CST3 CTNNA3 CUEDC1 CUTA CUX1 CYB561 DAAM1 DCAF7 DCBLD2 DCDC2 DDX56 DDX6 DENND1A DFFA DGKD DHCR24
DHCR7 DHRS7 DIAPH2 DIAPH3 DMKN DOCK9 DRAM1 DSPP DSTYK ECE1 EEF1A2 EEF1B2 EEF2 EIF2S3 ELAPOR1 EPG5 EPHA4 EPPK1 EPRS1 EPS15 ERBB4 ERGIC1 ESYT2 EXOC4 FAM117B
FANCA FBXW11 FGF13 FHIT FLII FLNA FOXO1 FOXO3 FOXP1 FRAS1 FUT8 GALNT1 GAN GCC2 GDE1 GEN1 GIT2 GLCCI1 GLG1 GNA14 GNAS GNS GOLGB1 GPRC5A GREB1L
GRHL2 GSN GSTM3 HACD2 HAGH HDGF HERC4 HEXA HIPK1 HIVEP3 HLA-E HM13 HMCN1 HOMER2 HSP90B1 IARS1 IDH2 IER3 IGF1R IGFBP5 IL13RA1 IMMP2L INHBA INTS1 INTS2
IPO7 ITGA2 ITGB5 KCNK15 KDM4A KHDRBS1 KIAA0825 KIDINS220 KIF27 KLHL24 KMT2A KPNA6 KRT10 KRT13 KRT18 KRT8 KRT80 KRT81 LARGE1 LARP1 LARP4B LCOR LDLRAD4 LEKR1 LEMD3
LGALS3 LPCAT1 LRP1B LRPPRC LTBP1 MACC1 MACROD2 MAFB MAN2A1 MAP3K1 MAP3K9 MAP4K5 MAVS MBTD1 MCFD2 MDN1 METTL2A METTL6 MGLL MLEC MNAT1 MPG MPP2 MRPL13 MRPS16
MTG2 MTUS1 MYADM MYEF2 MYH14 MYH9 MYL6 MYO1B NAALADL2 NAV1 NBPF15 NCOA4 NDUFAF6 NECTIN1 NEDD4L NFE2L1 NFIA NFIB NGLY1 NHP2 NHS NINL NMD3 NPEPPS NPNT
NPR2 NR6A1 NRIP1 NRP1 NT5C2 NUAK1 NUBPL NUP210L NXNL2 OGA ORAI2 OSBPL1A OSBPL9 OST4 OXSR1 PABPC1 PACS1 PAN3 PAPOLA PAWR PBX1 PBX3 PCDH7 PCDHB16 PCNT
PCNX1 PCYOX1 PDIA5 PDLIM7 PDPR PDS5A PDXK PGCKA1 PICALM PIGU PIK3C2A PIK3R1 PIP5K1A PLCXD3 PLXNA4 PLXND1 POLG2 POLK POLR1D PPFIA1 PPIF PPM1G PPM1L PPP2R5E PROC
PRPF38B PRPF40A PRR11 PRR14L PRRC2C PRXL2A PSEN1 PSME4 PTMS PTPN13 PTPN4 PTPRG PTPRN2 PTRH2 PUM1 PYDC1 PYGL QKI QSOX1 QSOX2 RACK1 RAD51B RALGAPB RALGPS2 RAP1B
RAPGEF2 RARS1 RBFOX2 RBM17 RBM6 RC3H1 RGS17 RHOBTB3 RND3 RNF13 RNF216 ROCK2 RPL10A RPL12 RPL13A RPL15 RPL19 RPL34 RPL35A RPL36 RPL37A RPL4 RPL5 RPLP0 RPLP2
RPS15A RPS16 RPS17 RPS2 RPS21 RPS24 RPS27 RPS29 RPS3 RPS4X RPS5 RPS6 RPS6KB1 RPS7 RPSA RRP1B RSU1 RUNX1 S100A11 SAMD12 SCAF11 SCARB2 SCD SCD5 SCFD1
SEC16A SEL1L SERINC3 SERPINA2 SERPINA3 SFMBT2 SFTPA2 SGMS1 SH3D19 SLC12A2 SLC24A3 SLC25A43 SLC30A9 SLC35F5 SLC38A1 SLC38A9 SLC39A10 SLC6A4 SLC9A2 SMARCC2 SNED1 SNRNP70 SNTB2 SNX1 SORT1
SOS2 SOX4 SPICE1 SPTLC2 SQLE SRGAP1 SRRM2 SSH1 SSR3 STARD13 STC2 STK38 STX16 STX5 SUCO SULF2 SVIL SYT7 SYTL2 TAB2 TACSTD2 TAF15 TAF7 TANC2 TANK
TAOK1 TARBP1 TARS2 TASOR2 TBC1D16 TBC1D5 TGFB2 TIAM2 TM9SF3 TMBIM6 TMEM132A TMEM165 TMEM41A TOGARAM1 TOM1L1 TOP2A TOP2B TPD52 TRAF7 TRIM66 TRIO TRNAU1AP TRPM7 TSEN2 TSPAN15
TTC17 TTC3 TUBA1A TUBB TUBD1 TUFM UACA UBE2D2 UBE2G2 UBP1 UBR4 UFD1 UGGT2 ULK4 USP25 USP40 VCL VGLL4 VPS53 VPS72 VRK2 WDR27 WDR45 WDR59 WNK1
WSB1 WWP1 WWP2 XYLT1 YEATS2 YME1L1 YWHAQ ZBTB20 ZC3H13 ZCCHC14 ZCCHC7 ZDHHC6 ZDHHC7 ZFC3H1 ZFHX3 ZFP36L1 ZKSCAN1 ZMYND11 ZNF217 ZNF638 ZNF789 ZYG11B ZYX

Down-regulated or lower (499):
ABCA12, ABCB9, ABL1, ABR, ABTB2, ACBD6, ACSL3, ACTG1, ADAR, ADCY1, ADCY9, ADI1, AGAP1, AK1, AMZ1, ANK3, ANKRD12, ANKS1A, ANKS1B, ANO6, AP2M1, APPBP2, AREG, ARHGAP24, ARID1A,
ARID2, ARID4B, ARID5B, ARL3, ARL6IP5, ARTN, ASCC3, ATAD2, ATF5, ATP2B1, ATP6V0D1, ATRNL1, ATXN7L1, ATXN7L3B, AZIN1, B4GALT1, BAG3, BASP1, BAZ1A, BBX, BCAS2, BCAS3, BCAS4, BCL2, BPTF,
BRIP1, BTBD9, BZW2, CALCR, CALR, CAND1, CANX, CAPNS1, CASK, CBX4, CCDC83, CCND1, CCNK, CD24, CDK17, CDK6, CDPF1, CDR2, CDYL, CELF1, CENPB, CFAP44, CHD1L, CHD4, CHLSN,
CHPT1, CLDN7, CLSTN2, CLTC, COBLL1, COG5, COL4A5, COMMD1, CORO1B, COX8A, CPA6, CREB1, CREB3L2, CREBBP, CRIP2, CRKL, CRY1, CSDE1, CSNK1A1, CTBP2, CTNND2, CTSD, CUL3, CXXC5, CYP20A1,
DAGLB, DAND5, DCLK1, DDAH1, DDB2, DDX46, DEK, DGKH, DICER1, DIDO1, DIP2B, DNAJC1, DNAJC5, DNMBP, DOCK1, DOP1B, DPYD, DSCAM, DSTN, DYM, DYRK1A, EEIG1, EEIG2, EGR1, EIF2AK2,
EIF4A1, EIF4G1, EIF4G3, EIF5, EMP2, ENO1, ENOSF1, ENPP1, ENSA, EPC2, EPHA6, EPN2, ERBIN, ERCC6L2, ESR1, EVL, EXOC6, EXT1, EZR, FANCC, FBP1, FBXO11, FCHSD2, FGD4, FHIP1A,
FKBP4, FREM2, FRMD5, FTH1, FZR1, GABPB2, GALK2, GALNT6, GAPDH, GAREM1, GATA3, GATAD2A, GATAD2B, GBE1, GFRA1, GIPC1, GLI3, GNB1, GNGT1, GPATCH2, GPC6, GPD1L, GREB1, GSE1, GTF3C2,
H1-10, H2AC6, H3-3B, HEATR5B, HEATR6, HECTD1, HECW2, HELLS, HERC6, HID1, HNRNPA1, HNRNPA3, HNRNPD, HNRNPUL1, HS3ST3A1, HSF1, HSH2D, HSP90AA1, HSPA8, HSPA9, HSPB1, ICMT, IFI27, IFI6, INO80,
IQGAP1, ITGB4, ITPKC, JAK2, JARID2, JUP, KAT6B, KDM2A, KDM4C, KIAA0232, KLHL20, KMT5B, KNL1, LDLR, LGALS3BP, LLGL2, LMBR1, LMX1B, LOC112694756, LRBA, MAML3, MAP3K13, MAP3K14, MAP3K5, MAPK1IP1L,
MARK2, MARK3, MAST4, MB21D2, MBD5, MBTPS1, MCCC2, MCM10, MCM4, MCM7, MDM2, MED12, MED13L, METTL16, MGMT, MICU2, MIDEAS, MKI67, MLLT3, MLPH, MREG, MROH1, MSH2, MSI2, MTDH,
MYB, MYO5A, MYOF, NALF1, NCAM2, NCOA2, NCOA3, NEBL, NECTIN2, NEDD4, NEDD9, NFAT5, NFX1, NHERF1, NHSL1, NOP58, NOS1AP, NPAS3, NR4A1, NSD1, NTN1, NUCKS1, NUP98, NVL, OAZ1,
OPA3, OSBPL10, P4HA1, P4HB, PAFAH1B1, PAPSS2, PARD3, PARD6B, PARP14, PBRM1, PCNX4, PDE8A, PDIA4, PFN1, PHACTR2, PHF14, PHIP, PHPT1, PIEZO1, PIGL, PIP4K2A, PITPNB, PITPNC1, PKIB, PLCB1,
PLEC, PLEKHA5, PLOD2, PMEPA1, POLA1, PPDPF, PPM1D, PPP1CA, PPP1R13B, PPP6R2, PRKCA, PRKRIP1, PRLR, PROSER2, PRPF6, PSMD6, PTBP1, PTGES2, PTGES3, PTMA, PTPRA, R3HDM2, RAB10, RAB31, RABEP1,
RABGAP1, RABGAP1L, RAD21, RAD23A, RAD51C, RAN, RANBP9, RASSF8, RBL1, RBM10, RBM14-RBM4, RBMX, RDX, REEP5, REPS1, RFWD3, RGS3, RMND1, RNASE1, RNASE12, RNF149, RNF213, RNF24, ROBO1, RORA,
RPL18, RPL37, RPS19, RPS20, RPS6KA5, RPS9, RRP36, RTN3, RTN4RL1, RXRA, S100A10, SACK1B, SAMD9, SCAMP2, SCUBE2, SDK1, SEMA3C, SENP5, SENP6, SEPTIN9, SERF2, SET, SFSWAP, SGCG, SHANK2,
SIAH2, SIPA1L1, SKA2, SKIL, SLC1A5, SLC25A21, SLC25A25, SLC25A5, SLC2A1, SLC38A2, SLC39A11, SLC39A6, SLC4A10, SLC7A5, SLC9A1, SLMAP, SMC3, SMC4, SMIM14, SMIM44, SMURF2, SMYD3, SNX29, SNX8, SP3,
SPIDR, SPIRE1, SPPL2A, SPRED2, SPTAN1, SQSTM1, SRP72, SRPK2, SSBP3, SSR2, STAT1, STAU2, STK24, STX8, SULT2B1, SUSD4, SUSD6, SYNE2, SYNGR2, SYT1, TAF1, TANGO6, TAOK3, TASP1, TBC1D9,
TCERG1, TENT2, TET2, TFF1, THADA, THOC7, THRB, THSD4, TIAM1, TK1, TLK1, TM7SF2, TMED10, TMEM120B, TMEM150C, TMEM164, TMEM184C, TMEM64, TMOD3, TMPO, TMPRSS4, TMSB10, TOB1, TOM1L2, TOP1,
TPD52L1, TPI1, TPM3, TPM4, TRERF1, TRIM33, TRIP12, TRPS1, TTC7A, TUBA1B, TXNIP, TYW1B, UBAC2, UBE2G1, UBR2, UNC13B, UNK, USP6NL, UVRAG, VAPB, VDAC2, VMP1, VPS13B, WAC, WBP4,
WDFY3, WDR33, WWOX, XBP1, XIAP, XPO1, XRCC5, YWHAB, YWHAE, YWHAZ, ZBTB43, ZC3H18, ZC3HAV1, ZFAND3, ZHX2, ZHX3, ZMYND8, ZNF277, ZNF292, ZNF367, ZNF609, ZNRF1, ZSWIM5, ZSWIM6
